# Identifying Calcium Channel Blocker GSE129793 3

Organism: Homo sapiens
Source: Enrichr library RNAseq Automatic GEO Signatures Human
Set type: genes differentially expressed between conditions of a GEO RNA-seq study

Up-regulated or higher (250):
CSNK2A3, DRC2, LGR6, TNRC6C, SKINT1L, KLRK1, CLDN20, ELAPOR1, CDRT4, NRIP2, COL4A3, NUTM2B, RAB40A, CYP3A5, SPINK9, AC010287.1, RPL36A-HNRNPH2, FRMPD2, ATXN3, CHURC1-FNTB, ZNG1F, CCDC13, RP11-44F14.1, ZNF157, GALR1,
CNTRL, RP11-561B11.2, SPDYE6, CYP7B1, CTSK, RP11-974F13.5, RAD54L2, CD3G, APIP, PTGIR, NBPF1, MYT1L, AP000275.65, AF111168.1, MAP7, HELB, METTL15P1, ZNF804A, SCN11A, AC124312.1, SMG1P2, FAM186B, KLHL10, CD37, SNX10,
NBPF20, AC011330.5, FAM156B, AKAP3, RNF222, ZNF780A, THAP6, BEAN1, GPR75-ASB3, CASP14, CGAS, COX6B2, RP11-460G11.2, LRP5L, UBE2F-SCLY, DOCK8-AS1, RP11-44M6.3, SMG1, CICP27, LRRC74BNL, PAPOLB, SHOX, UBASH3B, AC012358.4, MANEAL,
CYP2A6, FAR2P1, RP5-1022E24.6, TMPRSS11B, CTD-3006G17.2, SECISBP2, H3P16, SVEP1, NPIPA7, NPHP3-ACAD11, LRRK1, USP26, PRR14L, CTD-3105H18.18, USP49, ANKRD20A3P, AC079753.4, ZNF540, POU2F1, SSTR2, CTD-2514C3.1, RBAK-RBAKDN, ANXA2R, SHANK3, PSMD10P1,
TRPM6, ZNF425, RP11-468E2.2, FDXACB1, NPIPB5, TNFAIP2, LTB4R2, NPIPB4, AL136097.1, CEACAM19, KLK11, EEF1A1P4, CH17-64J14.4, ENTPD3, ADGB, LRRC66, DNAI7, HMGB1P21, RFLNA, RP11-317B17.4, CHST5, ZNF430, MRPL37P1, SPDYE16, PABPC1P11,
MSH5-SAPCD1, C16orf89, PRR19, LPP, SPATA12, TBC1D3B, RP11-167N24.3, SCNN1G, CCL28, NPAP1, LDHAL6CP, ZNF582, LDHAL6A, ACSL5, MAP3K14, HHLA2, NR1H3, CH17-5A7.1, TSEN2, CTD-2311M21.2, ANKRD36, ZNF221, TUBG1P, RPS6KA6, BTBD8,
RPS2P45, GTF2IP20, SACK1B, NBPF14, PCDHA13, PAICSP1, SLC10A1, RP11-386I23.1, MEIOC, RP11-231C14.4, RSPO4, CTC-281F24.5, OR7D2, STIMATE-MUSTN1, RNF224, SLC30A2, IGFL4, GPR75, NOS1AP, HSPA6, BMS1P1, CYP20A1, ZNF543, SPDYE10, GOLGA8R,
TDRD7, ZNF165, GRM3, SLC35E1P1, BMS1P7, NKTR, CTD-2331H12.8, KMT2D, FCRL3, CATSPERG, MYORG, IGSF9B, RP4-673D20.3, RP11-793H13.10, PIK3R4, TMEM191B, RP11-98J23.1, PARD3B, SPATA33, BCL2L2-PABPN1, KDM5A, SLC2A3P1, CCL22, AC006116.27, SLC19A3,
KMT2A, ZNF471, BMS1P17, PCDHA2, SLC16A4, ITGB4, RP11-134F2.8, NT5C1A, SVOP, GPR135, FCHO1, ATXN7L1, ICA1L, AMD1P4, ZC3H12D, LRRD1, PCDHGA9, ANKHD1-EIF4EBP3, RP11-309L24.4, RP11-302B13.5, FREM2, RP3-403A15.5, NWD1, PHKG1, PCDHGB5,
PDSS1P1, ARHGEF38, RP5-1198O20.5, TTLL3, DHFR2, AC003002.6, HTN1, RP4-777O23.3, PLEKHS1, ACP7, TF, RP11-347C12.1, RP11-62G11.1, FOXN2, VWCE, MRNIP, CXCR5, TAF1, TMEM266, PIK3AP1, GDAP1, ZNF519, DOCK5, IRGM, ANKRD36C

Down-regulated or lower (250):
ABHD12, AC002310.11, AC006449.1, AC006449.2, AC006486.9, AC245100.1, ACAD11, ACADS, ACP4, ADPRM, AL022067.1, AL109923.1, AL135787.1, AL358113.1, AL513122.1, ALDOA, AMIGO1, AOC3, AP000304.12, ARC, ARHGAP45, ATP1B4, ATP5F1D, BAG1, BCRP2,
BCRP3, BEST4, BLOC1S5-TXNDC5, BNIP3, BRI3, BRICD5, BRME1, BST2, C11orf96, C1QTNF1, CAVIN2, CD34, CD8A, CDPF1, CDR2, CEP164P1, CFAP263, CHCHD10, CHMP1B, CHMP4C, CLCNKA, CLDN6, CLEC3A, CNST, COX6A2,
COXFA4L2, CRAT, CTC-435M10.3, CTC-554D6.1, CTD-3138B18.4, CTSB, CTU1, CYBA, DBR1, DHRS7C, DIPK1B, DMTN, DPP7, DUSP23, DUXAP9, EID2, EMILIN3, ENO1, ENO2, EPCAM, EPS8L2, ESRRA, ESRRB, F8, FAM131C,
FBXO2, FMN1, FRG1, GAPDH, GCLM, GDF15, GGACT, GLTP, GORASP2, GPI, GPX3, GYS1, H1-10, H2AC18, H4C1, H4C13, HCFC1R1, HEBP1, HK2, HMGA1, HNRNPA3P6, HOPX, HS6ST2, IFT20, IGBP1,
INHA, INO80B, IRX3, IRX5, KCTD6, KMO, LA16C-306E5.2, LDHA, LDHAP4, LITAF, LMNTD2, LMTK3, LONP1, LSM12P1, MACROD1, MAD2L1BP, MAP3K8, MAP6D1, MESP1, MIF4GD, MOB4, MOSPD3, MRPL12, MRPL47, MSANTD3-TMEFF1,
MSI1, MTCL3, MZT2A, NFKBIE, NHSL3, NMB, NOL3, NR4A1, NXT2, OCEL1, ODAD3, ORAI3, PAQR4, PBK, PCOLCE2, PGK1, PGM1, PHF1, PKIB, PKM, PKN3, PLCD1, PLCL2, PLPP7, PMS2P6,
PMS2P7, PNRC1, POLR2M, PPAN-P2RY11, PPIF, PPM1AP1, PPP1R35, PPP1R3G, PRELID3B, PRKAR1B, PRRT1, PWWP2B, PYURF, RAB11FIP5, RAB9A, RASSF5, RNF103-CHMP3, RP11-108O10.8, RP11-1280N14.3, RP11-162P23.2, RP11-195F19.5, RP11-305M3.2, RP11-408P14.1, RP11-574F21.3, RP11-73M18.2,
RP11-778D9.4, RP11-89K11.1, RP5-994D16.12, RPL17-C18orf32, RPL22L1, RPL39L, RPSA2, RRAD, RSPH9, RSPO3, RTL8A, RUNDC1, RXRG, SCLY, SEPTIN4, SEPTIN6, SH3TC1, SHC2, SHKBP1, SHLD1, SIGIRR, SLC16A3, SLC2A1, SLC2A13, SLC35G6,
SLC39A13, SLC39A4, SLC45A1, SLC67A1, SLC6A10P, SMAGP, SOCS3, SOD3, SPAG4, SPCS2P4, SPDYA, SPECC1L-ADORA2A, SRPX2, STAP2, STC1, STOM, TGIF2-RAB5IF, THAP10, TIGD5, TIMM9, TINAGL1, TMEM102, TMEM134, TMEM160, TMEM176A,
TMEM176B, TMSB15A, TMUB1, TNFRSF6B, TNIP1, TOB2P1, TOMM40, TPI1, TRIM6, TRMT10C, TUBA1C, TVP23C-CDRT4, UBALD2, UBC, UBE2J2, UBE2T, UCP2, VEGFB, VIPR2, WRAP53, YBX2, ZBTB7B, ZNF25, ZNF358, ZNF550

Study: GSE129793
